Gene list: GSE133516_0_v_1_kat7_human
Species: Homo sapiens
Database: Harmonizome dataset RummaGEO Gene Perturbation Signatures
Description: rna molm13 ctrl d5 cell line wildtype days knockout day5 human vs rna molm13 kat7ko d3 cell line days knockout day3 human (RummaGEO, )
Study: GSE133516
Link: https://rummageo.com/term-search?q=GSE133516
Set type: gene perturbation
Association: gene-gene perturbation associations by differential expression of genes across RNA-seq samples from NCBI GEO
Measurement: gene expression by RNA-seq

Increased expression (789):
ABCG1, ABCG4, ABO, ABRAXAS1, ABTB1, ACAP1, ACSF2, ACSL6, ACSM3, ACSS2, ACTA2, ACTR3B, ACVR1, ACVRL1, ACYP2, ADA, ADA2, ADCY7, ADD2, ADGRE1, ADGRE2, ADGRG5, ADRA2B, AFF4, AGRN,
AGTPBP1, AHNAK2, AIF1, AIFM3, AIPL1, AKIRIN1, ALDH3B1, ALDH6A1, AMIGO2, ANKDD1A, ANKRD22, ANKRD31, ANKRD6, ANXA1, AOAH, APOBEC3C, APOBEC3G, APOBEC3H, APOL3, APOL4, APOLD1, ARHGAP15, ARHGAP25, ARHGAP9, ARHGEF3,
ARHGEF40, ARID5A, ARL14EP, ARL8A, ARRB1, ARRB2, ARRDC3, ARRDC4, ARSD, ASAH1, ATG10, ATL1, ATOSA, ATOSB, ATP8B4, ATRN, AXL, BAX, BBC3, BBS12, BBS2, BCAS3, BCL11B, BCL3, BECN1,
BHLHE40, BLOC1S2, BLVRB, BMF, BNIP3L, BPI, BTG2, C12orf76, C1orf162, C1orf54, C1RL, C3orf18, C5, CACNA1A, CACNA2D3, CALCOCO1, CARD6, CASP1, CASP10, CASP4, CASS4, CASTOR1, CCDC102B, CCDC146, CCDC149,
CCDC159, CCL23, CCL3, CCL4, CCL5, CCNA1, CCNG2, CCPG1, CCR6, CD101, CD180, CD300LB, CD36, CD37, CD4, CD44, CD48, CD52, CD55, CD6, CD70, CD72, CD74, CD84, CD86,
CDK18, CDPF1, CEACAM21, CEBPA, CEBPB, CEBPD, CEL, CES1, CES2, CFP, CHI3L1, CHRM2, CHST12, CHST13, CLVS1, CNN2, COL6A2, CORO1A, CPAMD8, CPLANE1, CPPED1, CPQ, CPVL, CREBRF, CRYBB1,
CSDC2, CSF1R, CSF2RA, CSF2RB, CSF3R, CSRNP1, CST3, CTBS, CTSO, CTSS, CTSZ, CX3CR1, CXCR2, CYB561D1, CYBB, CYLD, CYP21A2, CYRIA, CYTH4, DAPP1, DBNL, DCAF5, DDX60L, DECR1, DELE1,
DENND1C, DENND4B, DENND6B, DEPTOR, DHRS12, DHTKD1, DHX58, DIAPH2, DISC1, DLC1, DMTN, DMXL2, DNAJB2, DNAJC16, DNAJC4, DNAJC5B, DOCK11, DOCK4, DOK2, DPYD, DPYSL3, DSC3, DTX4, DUSP10, DUSP12,
DUSP6, DUSP8, DYNC2H1, DYNLT4, DYNLT5, EDA2R, EEF2, EEPD1, EGR3, EIF3D, EIF4A2, ENPP2, EPHB6, EPHX2, ERAP2, ERMAP, ERV3-1, EVI2A, EVI2B, EVL, EXOC4, F11R, F13A1, FAM117A, FAM156A,
FAM168A, FAM20C, FAM246C, FAM43A, FBP1, FBXL13, FBXL17, FBXO32, FCAMR, FCER1G, FCGR2A, FCMR, FERMT3, FES, FGD2, FGR, FIG4, FLYWCH1, FLYWCH2, FMNL3, FNDC3A, FOS, FRAT1, FRAT2, FSTL5,
FXR1, FXYD6-FXYD2, FYB1, GAB3, GABARAPL1, GADD45A, GAL3ST3, GALNT12, GAPT, GAS7, GATAD2B, GBP2, GCNT1, GHRL, GIMAP1, GIMAP2, GIT2, GLIPR1, GM2A, GMPR2, GNAS, GNG2, GNPTG, GPR34, GPR65,
GPRC5C, GRINA, GRN, GSDME, GSN, GTF2IRD2B, H1-2, H1-3, H1-4, H2AC11, H2AC19, H2AC6, H2BC11, H2BC12, H2BC15, H2BC21, H2BC4, H2BC5, H3C7, H4C15, H6PD, HAAO, HAL, HCK, HCLS1,
HDAC5, HDAC7, HEATR9, HELZ2, HLA-B, HLA-C, HLA-E, HLX, HMGCL, HNMT, HOMER2, HOMEZ, HS1BP3, HS3ST4, HSCB, HSD3B7, HSPB7, HSPG2, ICAM1, ICAM3, IDS, IER5, IFFO1, IFI16, IFIH1,
IFIT1, IFIT3, IFITM10, IFITM3, IFNGR2, IGBP1, IGF2R, IGIP, IL10RA, IL13RA1, IL16, IL1B, IL1RN, IL21R, IL2RG, INSL3, IPCEF1, IQSEC1, IQSEC2, IRF1, IRF2BP2, ITGAM, ITGAX, ITGB2, ITGB7,
ITPR2, ITPRIPL2, IZUMO1, JAK1, JAML, JRKL, KATNAL2, KBTBD11, KCNE3, KCNMA1, KCNQ1, KDM3A, KIAA0513, KIF3C, KLC4, KLF13, KLF2, KLF4, KLF6, KLF7, KLHL36, KLRC3, KRCC1, KRT17, KSR1,
KYNU, LACTB, LAIR1, LAPTM5, LDHD, LDLRAD4, LEPROT, LGALS8, LILRA1, LILRA2, LILRA6, LILRB4, LIMD2, LMNA, LMO2, LONP1, LPAR4, LPAR6, LPO, LPXN, LRMDA, LRRC25, LRRC27, LRRC61, LRRK2,
LSP1, LY86, LY9, LYPD8, MAGEB10, MAN2C1, MAP1LC3B, MAP3K2, MARCHF10, MCHR1, MDM2, MIA3, MIMS2, MMUT, MOV10, MPEG1, MPZ, MRAP, MS4A6A, MSRB2, MTMR11, MUC12, MVD, MVP, MX2,
MXD4, MYBPH, MYO1G, MYOF, MYOZ1, N4BP2L1, NACA, NATD1, NCF1, NCF2, NCKAP1L, NCKAP5L, NCOA3, NDRG1, NDST3, NECTIN4, NEK6, NEK9, NFE2, NHLRC4, NHSL2, NID1, NIPSNAP1, NKG7, NLRC4,
NLRP1, NOA1, NOP53, NPAS1, NR4A2, NRBF2, NRP1, NT5C2, NTPCR, OAS1, OCEL1, ODAD4, OGA, OPLAH, OR2L2, OR51E2, OR5A1, ORAI2, OSCAR, P2RX1, P2RX7, PABPC1, PAQR8, PARP9, PBX2,
PBXIP1, PCCA, PCED1B, PCMTD1, PCNX1, PCNX2, PCYOX1L, PDCD1LG2, PDCD4, PDE4B, PDK2, PELI2, PELI3, PFKFB4, PGAP3, PGBDF, PGPEP1, PHLDA1, PHLDA3, PHYH, PIGR, PIK3C3, PIK3IP1, PIKFYVE, PINK1,
PIPOX, PIWIL4, PKD2L1, PKN1, PLAU, PLB1, PLCG2, PLD3, PLD4, PLEKHA2, PLEKHA4, PLEKHG3, PLEKHM3, PLXDC2, PLXNA2, PLXNB3, PLXNC1, PM20D1, PMP22, PNKD, PNPLA8, PNRC1, POF1B, PPARA, PPIAL4C,
PPIC, PPM1N, PPP1R13L, PPP1R21, PRAF2, PRAM1, PRDM1, PRDM11, PRKCB, PRMT2, PSTPIP1, PTGS1, PTGS2, PTK2B, PTPN14, PTPN22, PTPRC, PTPRU, QPRT, RAB11FIP1, RAB13, RAB37, RABGAP1L, RALGAPA2, RAP1GAP2,
RASA4, RASAL2, RASAL3, RASGRP3, RASGRP4, RASSF3, RASSF4, RBM47, RBMS2, RCBTB2, RCSD1, RFFL, RFX7, RGL2, RGS19, RHOC, RHOU, RIC1, RIN3, RIOK3, RNASE6, RNASET2, RNF113A, RNF122, RNF141,
RNF19B, RNF31, RORA, RPL4, RPL6, RRAS, S100A10, S100A6, S100A9, S100B, SAMD9L, SAMHD1, SBF2, SCAND3, SCGB1D1, SCIMP, SCPEP1, SDCCAG8, SDHAF4, SECISBP2L, SEMA3B, SEMA4A, SEMA4B, SEPSECS, SERAC1,
SERPINA1, SERPINB10, SERPINF1, SFTPA2, SH2D3C, SH3BP5, SH3TC1, SHANK2, SHANK3, SHARPIN, SHFL, SHOC1, SIAE, SIGLEC14, SIK3, SIRPB1, SIX5, SLC12A4, SLC12A6, SLC15A3, SLC27A1, SLC29A3, SLC2A14, SLC2A9, SLC30A4,
SLC35E2B, SLC37A2, SLC44A2, SLFN5, SLITRK4, SMAD3, SMARCD3, SMIM14, SMIM17, SMPD3, SNAP29, SNX18, SNX20, SNX22, SNX30, SORL1, SOS2, SOX13, SPAG16, SPATA20, SPATA31H1, SPNS2, SPRY2, SRC, SRD5A1,
SRPK2, SSH1, ST3GAL6, ST8SIA6, STAT2, STXBP1, STXBP2, SUCNR1, SUSD1, SYF2, SYNE1, SYNPO, SYTL1, TADA2B, TAF12, TAF7, TAS1R3, TBC1D10C, TBC1D2, TBXAS1, TCAIM, TCTN1, TESK2, TEX35, TEX38,
TFEB, TFEC, TGFA, THBD, THEMIS2, TIMP1, TIMP2, TKT, TLR1, TLR4, TLR6, TM4SF20, TMC6, TMC8, TMEM156, TMEM217, TMEM260, TMEM71, TMEM86A, TMEM8B, TMT1A, TMUB2, TNFAIP2, TNFRSF10D, TNFRSF1B,
TNFSF4, TNFSF9, TNNI2, TOB1, TOM1, TP53INP1, TPST2, TRAF1, TRAF3IP2, TRAF3IP3, TRANK1, TRAPPC11, TRIB1, TRIM22, TRIM25, TRIQK, TRPC6, TRPM4, TSC2, TSC22D3, TSC22D4, TTBK1, TTC12, TTC23, TTYH2,
TUG1, TVP23C-CDRT4, TXNIP, TYROBP, UBA7, UBALD2, UBE2L6, UBXN6, UNC13B, UPK1B, VAMP5, VASP, VIM, VIT, VPS11, VPS35L, VPS41, VSIG4, VSIR, VTN, VWA8, WDR26, WDR38, WDR45, WDR70,
WWOX, YPEL2, YPEL3, YPEL5, ZBTB20, ZBTB22, ZC3H6, ZC3HAV1, ZCWPW1, ZCWPW2, ZDHHC14, ZER1, ZFAND1, ZFAND3, ZFHX2, ZFP36, ZFP36L2, ZFP90, ZFYVE9, ZKSCAN4, ZMAT3, ZMYM6, ZMYND12, ZNF175, ZNF211,
ZNF226, ZNF227, ZNF251, ZNF277, ZNF296, ZNF385A, ZNF419, ZNF467, ZNF554, ZNF561, ZNF641, ZNF705G, ZSCAN30, ZSWIM4

Decreased expression (1148):
AAAS AAMP AARS1 ABCB10 ABCF2 ABHD12 ACLY ACOD1 ACOT11 ACOT7 ADAM22 ADAMTS9 ADAT3 ADCK2 ADCY8 ADISSP ADM5 ADNP ADNP2 ADRM1 ADSS2 AFG2B AFG3L2 AHCTF1 AHSA1
AIRIM AJUBA ALDH18A1 ALDH1B1 ALDH1L2 ALG6 ALYREF AMMECR1 ANAPC10 ANKMY2 ANKRD13B ANKRD27 ANKRD40 ANKRD52 ANKRD9 ANKS6 ANLN ANP32B AP3M2 APBB2 APTX ARHGAP11A ARHGAP19 ARHGDIA ARID2
ARK2N ARL2 ARPC1A ARPC5L ARSK ASF1B ASL ASNS ATAD2 ATAD3A ATP1A3 ATP2A2 ATP6V1C2 ATP8B2 ATP9A ATRIP AURKA AURKB B4GALT2 BATF BATF3 BCCIP BCL11A BCL7C BCS1L
BEND3 BIRC5 BLM BMAL2 BMP3 BMP8B BOP1 BRI3BP BRIX1 BTG3 BUB1 BUB1B BUB3 BZW2 C11orf98 C17orf75 C18orf54 C1orf198 C1orf35 C4orf46 C5orf34 CACYBP CADM1 CALR CALU
CAMKK2 CARM1 CBX1 CBX2 CCAR2 CCDC124 CCDC134 CCDC138 CCDC15 CCDC167 CCDC47 CCDC85C CCDC86 CCNA2 CCNB1 CCND1 CCNE1 CCNE2 CCNF CCNT1 CCT3 CCT5 CCT6A CD320 CDC20
CDC25A CDC25B CDC45 CDC6 CDC7 CDCA2 CDCA3 CDCA5 CDCA7 CDCA7L CDCA8 CDK1 CDK2 CDK5R1 CDKN2C CDKN3 CDR2 CDT1 CEBPZ CELF1 CENPA CENPI CENPM CENPO CENPU
CENPX CEP43 CEP76 CFAP20 CFAP298 CHAC2 CHAF1B CHAMP1 CHCHD3 CHCHD4 CHEK1 CHORDC1 CHRFAM7A CHST10 CHST11 CHST4 CHTF18 CHUK CIP2A CISD2 CKS1B CLEC2D CLN6 CLTCL1 CLUH
CMC2 CMSS1 CNOT9 CNST COASY COPRS COPS7B COQ2 COQ3 COX20 CPEB2 CSE1L CSTF2 CSTF3 CTNNAL1 CTPS1 CTPS2 CUTC CXXC1 CYB5D1 DAPK3 DARS2 DAZAP1 DBF4B DCAF13
DCDC2C DCLRE1A DCPS DCUN1D5 DDHD2 DDI2 DDIAS DDN DDX1 DDX11 DDX18 DDX19A DDX39A DDX39B DDX56 DEAF1 DEPDC1 DEPDC1B DESI2 DGCR8 DHCR24 DHX15 DHX30 DHX33 DHX35
DHX9 DIAPH3 DIMT1 DIS3L DIXDC1 DKC1 DLAT DLGAP4 DNA2 DNAAF5 DNAJA1 DNAJA3 DNAJC19 DNAJC9 DNMT3B DOCK7 DOHH DONSON DPEP3 DPH6 DSCC1 DTD2 DTL DTNB DTYMK
DUS3L DUSP9 DUT DYNC2I2 E2F1 E2F2 E2F4 E2F7 EBF3 EBNA1BP2 ECM1 EEF1AKMT2 EEF1E1 EEF2K EEF2KMT EFNA5 EHD4 EIF1AD EIF2B3 EIF2B5 EIF2S1 EIF2S2 EIF3B EIF4EBP1 EIF4G2
ELAC2 ELAVL1 EMG1 EMILIN1 ENDOD1 ENOSF1 ENTPD6 ENTR1 EOGT EPOP EPRS1 ERCC3 ERCC6L ESPL1 ETV3 ETV4 EXO1 EXOSC6 EXOSC8 EXOSC9 EZH2 EZR FAAP100 FAM156B FAM222A
FANCA FANCB FANCC FANCD2 FANCE FANCG FANCI FAR2 FARP2 FARSA FARSB FASTKD4 FBRSL1 FBXO17 FBXO21 FBXO4 FBXO43 FBXO45 FBXO5 FDPS FDX2 FEN1 FERMT1 FGFBP3 FHOD1
FIGNL1 FKBP3 FKBP4 FLAD1 FLVCR1 FNIP1 FOXD1 FOXM1 FOXRED1 FTSJ3 FUBP1 FUS FUT4 FXN FZD5 GALE GALNT3 GAR1 GARS1 GART GAS2L1 GCLM GEMIN4 GEMIN5 GFM1
GFM2 GFPT1 GINS1 GINS2 GINS3 GLE1 GLI3 GLRX2 GMNN GMPS GNA11 GNPNAT1 GPHRA GPR180 GPR63 GPS2 GPT2 GRB10 GRPEL1 GRPEL2 GRWD1 GSK3A GSPT1 GSR GTF3C5
GTF3C6 GTPBP3 GTPBP4 GUF1 H2AX H2BC6 HACD3 HASPIN HAT1 HAUS5 HAUS6 HAUS7 HBS1L HDAC1 HDAC2 HDDC2 HDDC3 HELB HELLS HFE HGH1 HIC2 HIRIP3 HIVEP2 HMGB3
HMGN2 HMGXB4 HMOX2 HNRNPA2B1 HNRNPA3 HNRNPAB HNRNPD HNRNPDL HNRNPH1 HNRNPH3 HNRNPL HNRNPM HNRNPR HOOK2 HOXA10 HOXA7 HPDL HPSE HRAS HS3ST1 HSD17B14 HSP90AA1 HSP90AB1 HSPA4 HSPA4L
HSPA5 HSPA9 HSPD1 HSPE1 HSPH1 HYOU1 HYPK IARS1 IARS2 ICMT IDE IKZF1 IL32 ILF2 ILKAP IMP4 INCENP INF2 INHBA INO80E INTS15 IPO9 IPPK IRAK1 IRF2BP1
IRF8 IRX3 IRX5 ITGA4 ITGB1BP1 ITPRIPL1 IVNS1ABP JADE1 JAG2 JMJD8 JPT2 KANK1 KAT2A KAT7 KATNB1 KAZN KBTBD6 KCNG1 KCNJ11 KCNK5 KCNN2 KCNRG KCTD15 KCTD9 KDELR2
KDM1A KHDRBS3 KHSRP KIAA1958 KIF18B KIF20A KIF22 KIF2C KIFC1 KLC3 KLHL11 KLHL23 KMT5C KNTC1 KPNA2 L2HGDH LARP1B LARS1 LARS2 LAS1L LCLAT1 LDHA LDLR LETM1 LIN9
LIPE LLGL1 LMNB1 LMNB2 LMO4 LOC102724560 LPCAT1 LRIG3 LRP3 LRR1 LRRC20 LRRC45 LRRC59 LRRC8B LRWD1 LSAMP LSM11 LUC7L LUC7L2 LYAR LYPD1 MAGOHB MAK16 MANF MAPK12
MARS1 MASTL MAT2A MCM3 MCM3AP MCM4 MCM5 MCM6 MCM7 MCM8 MCM9 MCUB MCUR1 MECR MED9 MEIS1 MELK METAP1 METTL3 MEX3A MFN2 MFSD12 MIDEAS MIPEP MIS18A
MITD1 MIX23 MLH1 MLST8 MMS22L MND1 MON1A MPHOSPH6 MRGBP MRM1 MRPL12 MRPL17 MRPL20 MRPL38 MRPS25 MRPS26 MRPS31 MRPS34 MRPS7 MRTO4 MSANTD3 MSH2 MSH6 MSTO1 MT1G
MTERF3 MTFR2 MTG1 MTHFD1 MTHFD1L MTMR4 MTSS2 MUSK MYBL2 MYO19 MYO1E NAA15 NAA25 NACC2 NAE1 NAF1 NANOS1 NANP NAP1L4 NASP NAT10 NCAPD3 NCAPG NCAPG2 NCAPH
NCAPH2 NCBP2 NCLN NCOA5 NCS1 NDOR1 NDUFAF4 NEK3 NEK4 NELFA NELFB NELFCD NEMP1 NF2 NFKBIB NFYB NHLRC2 NHP2 NIP7 NIPA1 NKIRAS1 NLN NME4 NOC2L NOC4L
NOL10 NOL11 NOL12 NOL6 NOL7 NOL9 NOP16 NOP58 NPPC NPRL3 NQO2 NR2C2AP NRARP NRM NSD2 NSFL1C NSUN2 NT5DC2 NT5DC3 NTMT1 NUDC NUDCD1 NUDT8 NUFIP1 NUP107
NUP133 NUP153 NUP155 NUP188 NUP210 NUP35 NUP50 NUP58 NUP85 NUP88 NUP93 NUSAP1 NXPH4 OGDH OGFOD1 OGG1 OIP5 ORC6 OSBP2 OXCT1 OXSR1 P2RX5 PA2G4 PABPN1 PACRGL
PACSIN3 PAICS PAK4 PALM2AKAP2 PALS2 PAQR4 PARD6B PARP2 PARPBP PATL1 PAXIP1 PBK PCID2 PCIF1 PCNA PDAP1 PDCD2L PDCL3 PDE4A PDE6D PDF PDIA4 PDXP PER1 PES1
PFAS PFDN6 PFKP PGAM5 PGM3 PHF10 PHF19 PHGDH PIM3 PIR PITHD1 PKMYT1 PKN3 PKNOX1 PLD6 PLK1 PLK4 PLPP5 PLS1 PLXNA1 PMM2 PMPCA PNO1 PNPT1 POC1A
POGK POGLUT3 POLA1 POLA2 POLD1 POLE POLE2 POLK POLR1D POLR2B POLR2E POLR2H POLR2I POLR3A POLR3H POLR3K POM121 POM121C POP5 POP7 PPIF PPIL1 PPM1G PPME1 PPP1R14B
PPP2R1B PPP2R2A PPP2R2D PPP5C PRC1 PRCC PRDM10 PREB PRMT1 PRMT3 PRMT5 PRMT7 PRORP PRPF19 PRPF31 PRPF38B PRPS1L1 PRR5 PRRT4 PSAT1 PSMA3 PSMB2 PSMC3 PSMC3IP PSMC5
PSMD1 PSMD11 PSMD12 PSMD2 PSMD3 PSMD7 PSMG1 PSPC1 PTBP1 PTCD3 PTS PTTG1 PUF60 PUM3 PUS1 PUS7 PUSL1 PWP2 PXDN PYCR1 PYCR2 QSER1 QSOX2 RAB39A RAB8A
RACGAP1 RAD23A RAD51 RAD51D RAD54B RAD54L RADIL RALY RANBP1 RANGAP1 RAPH1 RAVER1 RBBP7 RBBP8 RBL1 RBM14-RBM4 RBM39 RBM8A RCC1 RCC1L RCC2 RDH10 RECQL4 RFC2 RFC4
RHOT2 RIOK1 RMDN3 RNASEH1 RNASEH2B RNF126 RNF187 RNF4 RNPS1 RPF2 RPIA RPL39L RPP21 RPP25 RPRD1A RPS6KA4 RRAD RRM1 RRM2 RRP1B RRP7A RRP9 RRS1 RSAD1 RTN4RL2
RUMY1 RUMY2 RUMY3 RUMY4 RUVBL1 RUVBL2 S1PR3 SACK1D SAE1 SAMD1 SAPCD2 SART3 SATB1 SATB2 SCLY SCMH1 SDHA SEH1L SELENOI SELENON SENP2 SENP5 SEPHS1 SEPTIN11 SEPTIN9
SETD6 SETMAR SF1 SF3A3 SF3B1 SFPQ SFXN1 SFXN4 SGO1 SGSM3 SGTA SHANK1 SHCBP1 SHLD2 SHMT1 SHPK SKA3 SKIDA1 SLBP SLC16A1 SLC17A9 SLC19A1 SLC19A2 SLC1A5 SLC20A1
SLC25A10 SLC25A15 SLC25A19 SLC25A30 SLC27A2 SLC27A4 SLC29A1 SLC29A2 SLC2A4RG SLC37A4 SLC38A5 SLC39A4 SLC39A7 SLC3A2 SLC43A3 SLC4A11 SLC4A2 SLC5A6 SLC6A6 SLC7A1 SLC7A2 SLC7A5 SLC7A8 SLC9A3 SLCO4A1
SLFN13 SMARCB1 SMARCC1 SMG5 SMPD4 SMYD5 SNRNP40 SNRNP70 SNRPA1 SNRPD2 SOCS4 SORD SPAG1 SPATA31C2 SPATA33 SPC25 SPHK2 SPIRE1 SPOUT1 SPRY4 SRD5A3 SRF SRMS SRP54 SRPK1
SRRT SRSF2 SRSF7 SRXN1 SSRP1 ST3GAL4 STEAP1 STIL STIP1 STK35 STK39 STMN1 STXBP5 SUGT1 SUN1 SUPT16H SUV39H1 SUV39H2 SYNCRIP TACR1 TAF15 TAF4B TAF5 TAF5L TANGO6
TARS1 TBC1D10B TBC1D31 TBL3 TCF19 TCF7 TCF7L2 TCP1 TDP1 TEAD4 TEDC1 TEDC2 TELO2 TENT4A TENT4B TERT TFAP4 TFDP1 TGFBRAP1 THAP4 THAP7 THOP1 THRA THUMPD3 TIAL1
TIMCC TIMELESS TIMM10 TIMM13 TIMM21 TIMM23 TIMM44 TIMM50 TIMM8A TIPIN TLNRD1 TMED1 TMEM106C TMEM109 TMEM201 TMEM209 TMEM214 TMEM74 TMTC2 TMTC4 TNFRSF8 TNIP2 TNNC1 TOE1 TOMM34
TOMM40 TONSL TOR1AIP2 TPGS2 TPX2 TRAIP TRAP1 TRIM28 TRIM37 TRIM65 TRIM7 TRIP13 TRMT11 TRMT6 TRMT61A TRMU TSFM TSLIG2 TSLIG3A TSR1 TTC27 TTC4 TTC7A TTI1 TTLL12
TUBA1C TUBA4A TUBB TUBB4B TUBB6 TUBG1 TUBGCP3 TWNK TYMS U2AF1 U2AF2 UAP1 UBA2 UBAP2 UBAP2L UBE2C UBE2I UBE2S UBE2T UBE3C UBL4A UBQLN1 UBQLN4 UCK1 UCK2
UQCC3 URB1 URB2 USB1 USP1 USP28 USP7 UTP11 UTP15 UTP18 UTP20 UTP25 UTP4 UXT VARS1 VARS2 VKORC1L1 VPS54 VPS72 VRK1 WBP11 WDHD1 WDR18 WDR24 WDR36
WDR4 WDR43 WDR46 WDR5 WDR62 WDR74 WDR76 WDR77 WDR90 WEE1 WNT10B WNT7B WRAP53 WT1 XPO1 XPO5 XPO7 XPOT XRCC3 XRCC6 XYLB YARS1 YBX2 YBX3 YKT6
YRDC YTHDC2 YTHDF1 YWHAG ZBTB14 ZC3HAV1L ZDHHC13 ZDHHC6 ZMYND19 ZNF215 ZNF275 ZNF326 ZNF367 ZNF395 ZNF511 ZNF587B ZNF598 ZNG1B ZNG1C ZNRF3 ZPR1 ZWILCH ZWINT
